# TAK-901_HOP62

Organism: Homo sapiens
Source: Harmonizome dataset Tahoe Therapeutics Tahoe 100M Perturbation Atlas
Set type: drug perturbation
Association: gene-drug perturbation associations by differential expression of gene following drug perturbation
Measurement: gene expression by RNA-seq

TAK-901 perturbation in HOP62 cell line (Tahoe Therapeutics)

Increased expression (100):
- GAPDH (glyceraldehyde-3-phosphate dehydrogenase)
- VIM (vimentin)
- MT2A (metallothionein 2A)
- CD44 (CD44 molecule (IN blood group))
- RPS6 (ribosomal protein S6)
- HSP90AA1 (heat shock protein 90 alpha family class A member 1)
- HSP90AB1 (heat shock protein 90 alpha family class B member 1)
- PLOD2 (procollagen-lysine,2-oxoglutarate 5-dioxygenase 2)
- ENO1 (enolase 1)
- TPT1 (tumor protein, translationally-controlled 1)
- NDRG1 (N-myc downstream regulated 1)
- PABPC1 (poly(A) binding protein cytoplasmic 1)
- RPL12 (ribosomal protein L12)
- HSP90B1 (heat shock protein 90 beta family member 1)
- RPS8 (ribosomal protein S8)
- TMSB10 (thymosin beta 10)
- FTH1 (ferritin heavy chain 1)
- RPS19 (ribosomal protein S19)
- ERRFI1 (ERBB receptor feedback inhibitor 1)
- RPL23 (ribosomal protein L23)
- EIF1 (eukaryotic translation initiation factor 1)
- FTL (ferritin light chain)
- RPL37A (ribosomal protein L37a)
- RPL11 (ribosomal protein L11)
- RPS3 (ribosomal protein S3)
- RPL35A (ribosomal protein L35a)
- RPLP1 (ribosomal protein lateral stalk subunit P1)
- RPL9 (ribosomal protein L9)
- RPS12 (ribosomal protein S12)
- B2M (beta-2-microglobulin)
- VEGFA (vascular endothelial growth factor A)
- STC1 (stanniocalcin 1)
- RPLP2 (ribosomal protein lateral stalk subunit P2)
- GBE1 (1,4-alpha-glucan branching enzyme 1)
- RPL19 (ribosomal protein L19)
- RPL26 (ribosomal protein L26)
- EEF2 (eukaryotic translation elongation factor 2)
- ITGA2 (integrin subunit alpha 2)
- RACK1 (receptor for activated C kinase 1)
- RPL31 (ribosomal protein L31)
- ANXA2 (annexin A2)
- RPS13 (ribosomal protein S13)
- RPS17 (ribosomal protein S17)
- RPL8 (ribosomal protein L8)
- PKM (pyruvate kinase M1/2)
- RPS16 (ribosomal protein S16)
- ANKRD28 (ankyrin repeat domain 28)
- RPL7 (ribosomal protein L7)
- RPL32 (ribosomal protein L32)
- FAM13A (family with sequence similarity 13 member A)
- IER3 (immediate early response 3)
- PTMA (prothymosin alpha)
- TIMP1 (TIMP metallopeptidase inhibitor 1)
- RPS23 (ribosomal protein S23)
- RPS27A (ribosomal protein S27a)
- LDHA (lactate dehydrogenase A)
- CDCP1 (CUB domain containing protein 1)
- NPM1 (nucleophosmin 1)
- PRRC2C (proline rich coiled-coil 2C)
- HNRNPH1 (heterogeneous nuclear ribonucleoprotein H1)
- RPL37 (ribosomal protein L37)
- P4HA1 (prolyl 4-hydroxylase subunit alpha 1)
- NAP1L1 (nucleosome assembly protein 1 like 1)
- FNDC3B (fibronectin type III domain containing 3B)
- G0S2 (G0/G1 switch 2)
- YBX1 (Y-box binding protein 1)
- LRRFIP1 (LRR binding FLII interacting protein 1)
- ELL2 (elongation factor for RNA polymerase II 2)
- ZNF292 (zinc finger protein 292)
- SRRM2 (serine/arginine repetitive matrix 2)
- RPS14 (ribosomal protein S14)
- RPS4X (ribosomal protein S4 X-linked)
- DCBLD2 (discoidin, CUB and LCCL domain containing 2)
- GOLGA4 (golgin A4)
- HSPD1 (heat shock protein family D (Hsp60) member 1)
- ANGPTL4 (angiopoietin like 4)
- RPL5 (ribosomal protein L5)
- GOLGB1 (golgin B1)
- RPS29 (ribosomal protein S29)
- TM4SF1 (transmembrane 4 L six family member 1)
- RPL15 (ribosomal protein L15)
- ADM (adrenomedullin)
- CRIM1 (cysteine rich transmembrane BMP regulator 1)
- AKAP12 (A-kinase anchoring protein 12)
- RPL7A (ribosomal protein L7a)
- SMAD3 (SMAD family member 3)
- RPL28 (ribosomal protein L28)
- RPLP0 (ribosomal protein lateral stalk subunit P0)
- PDIA6 (protein disulfide isomerase family A member 6)
- RPS25 (ribosomal protein S25)
- TPI1 (triosephosphate isomerase 1)
- RPS27 (ribosomal protein S27)
- KTN1 (kinectin 1)
- S100A10 (S100 calcium binding protein A10)
- RPL34 (ribosomal protein L34)
- HIVEP2 (HIVEP zinc finger 2)
- RPS10 (ribosomal protein S10)
- RPL36A (ribosomal protein L36a)
- SIPA1L1 (signal induced proliferation associated 1 like 1)
- RPL30 (ribosomal protein L30)

Decreased expression (100):
- FN1 (fibronectin 1)
- TNFAIP3 (TNF alpha induced protein 3)
- IGF2 (insulin like growth factor 2)
- COL5A1 (collagen type V alpha 1 chain)
- CDH13 (cadherin 13)
- COL6A3 (collagen type VI alpha 3 chain)
- COL6A1 (collagen type VI alpha 1 chain)
- HMGA2 (high mobility group AT-hook 2)
- SIPA1L3 (signal induced proliferation associated 1 like 3)
- EXT1 (exostosin glycosyltransferase 1)
- GLIS3 (GLIS family zinc finger 3)
- RFX8 (regulatory factor X8)
- LOX (lysyl oxidase)
- EGR1 (early growth response 1)
- VCL (vinculin)
- TANC2 (tetratricopeptide repeat, ankyrin repeat and coiled-coil containing 2)
- TENM2 (teneurin transmembrane protein 2)
- MAML3 (mastermind like transcriptional coactivator 3)
- COL6A2 (collagen type VI alpha 2 chain)
- APBB2 (amyloid beta precursor protein binding family B member 2)
- NAV1 (neuron navigator 1)
- MYO10 (myosin X)
- NALF1 (NALCN channel auxiliary factor 1)
- PALM2AKAP2 (PALM2 and AKAP2 fusion)
- COL1A1 (collagen type I alpha 1 chain)
- PRSS23 (serine protease 23)
- COL7A1 (collagen type VII alpha 1 chain)
- HSPA5 (heat shock protein family A (Hsp70) member 5)
- DIAPH2 (diaphanous related formin 2)
- ANTXR1 (ANTXR cell adhesion molecule 1)
- KCNMA1 (potassium calcium-activated channel subfamily M alpha 1)
- FMN1 (formin 1)
- AGAP1 (ArfGAP with GTPase domain, ankyrin repeat and PH domain 1)
- AFF3 (ALF transcription elongation factor 3)
- F3 (coagulation factor III, tissue factor)
- DIAPH3 (diaphanous related formin 3)
- RRM2 (ribonucleotide reductase regulatory subunit M2)
- RAD51B (RAD51 paralog B)
- LAMB3 (laminin subunit beta 3)
- PRELID2 (PRELI domain containing 2)
- IQCJ-SCHIP1 (IQCJ-SCHIP1 readthrough)
- MMP14 (matrix metallopeptidase 14)
- RAI14 (retinoic acid induced 14)
- EFNA5 (ephrin A5)
- CFAP20DC (CFAP20 domain containing)
- TAS2R14 (taste 2 receptor member 14)
- CLMP (CXADR like cell adhesion molecule)
- AHNAK (AHNAK nucleoprotein)
- ARHGAP22 (Rho GTPase activating protein 22)
- ETV6 (ETS variant transcription factor 6)
- VEPH1 (ventricular zone expressed PH domain containing 1)
- KCNQ5 (potassium voltage-gated channel subfamily Q member 5)
- SLC5A3 (solute carrier family 5 member 3)
- ADAMTS6 (ADAM metallopeptidase with thrombospondin type 1 motif 6)
- MTCL1 (microtubule crosslinking factor 1)
- ENOSF1 (enolase superfamily member 1)
- MBD5 (methyl-CpG binding domain protein 5)
- NFKBIZ (NFKB inhibitor zeta)
- TPM1 (tropomyosin 1)
- ADARB1 (adenosine deaminase RNA specific B1)
- SAMD3 (sterile alpha motif domain containing 3)
- KIRREL3 (kirre like nephrin family adhesion molecule 3)
- FRMD4A (FERM domain containing 4A)
- UBE2E2 (ubiquitin conjugating enzyme E2 E2)
- ITPR2 (inositol 1,4,5-trisphosphate receptor type 2)
- BMPR2 (bone morphogenetic protein receptor type 2)
- FBXL7 (F-box and leucine rich repeat protein 7)
- IL1RAPL1 (interleukin 1 receptor accessory protein like 1)
- NSD2 (nuclear receptor binding SET domain protein 2)
- ARRDC3 (arrestin domain containing 3)
- NAALADL2 (N-acetylated alpha-linked acidic dipeptidase like 2)
- KIAA1549L (KIAA1549 like)
- ACTG1 (actin gamma 1)
- RBMS3 (RNA binding motif single stranded interacting protein 3)
- COL4A2 (collagen type IV alpha 2 chain)
- SLC16A3 (solute carrier family 16 member 3)
- GNB1 (G protein subunit beta 1)
- HIVEP3 (HIVEP zinc finger 3)
- ANKUB1 (ankyrin repeat and ubiquitin domain containing 1)
- KLF10 (KLF transcription factor 10)
- CASK (calcium/calmodulin dependent serine protein kinase)
- DNER (delta/notch like EGF repeat containing)
- LAMA4 (laminin subunit alpha 4)
- MAGI2 (membrane associated guanylate kinase, WW and PDZ domain containing 2)
- THBS2 (thrombospondin 2)
- CUX1 (cut like homeobox 1)
- MAP4 (microtubule associated protein 4)
- ANTXR2 (ANTXR cell adhesion molecule 2)
- ZMYND8 (zinc finger MYND-type containing 8)
- SOX5 (SRY-box transcription factor 5)
- SFRP1 (secreted frizzled related protein 1)
- APOLD1 (apolipoprotein L domain containing 1)
- DTNA (dystrobrevin alpha)
- ACTN4 (actinin alpha 4)
- QKI (QKI, KH domain containing RNA binding)
- PGK1 (phosphoglycerate kinase 1)
- TRPS1 (transcriptional repressor GATA binding 1)
- CDK14 (cyclin dependent kinase 14)
- ZFAND3 (zinc finger AN1-type containing 3)
- IFIT2 (interferon induced protein with tetratricopeptide repeats 2)
